Set: HTR1D
Organism: Homo sapiens
Source: Harmonizome dataset CM4AI KOLF21J CRISPRi Gene Perturbation Atlas
Set type: gene perturbation
Association: gene-gene perturbation associations by differential expression of gene A following perturbation of gene B
Measurement: gene expression by RNA-seq
5-hydroxytryptamine (serotonin) receptor 1D, G protein-coupled.  (NCBI Entrez Gene Database, 3352)

Increased expression (289):
COLEC10, FAM90A1, FAM221B, SUSD2, TRPV3, TRPV5, ABCG5, C1orf146, FSCN3, SPNS2, MOGAT3, UMODL1, CRX, CRIP1, OR10A6, TBX15, CCNB3, GPR52, IGFL3, HEATR9, HTR5A, SPINK2, SCMH1, AKR1C2, GLUD2,
NDST4, FOXA2, HES3, CNTNAP4, PCDHGB3, F2, OR1D2, TPPP, LOC105378220, PRR22, LVRN, SLC22A7, STAP1, OR6J1, PLA2G10, RNASE9, RNASEL, BTBD16, MMRN1, PITX3, AIPL1, ETV2, MYO1A, COPZ2, RIMBP3C,
COL15A1, NPIPA7, SPINK14, MISP, CRYGN, PTK6, B3GNT3, IL2RA, ATOH8, PRDM13, LILRB3, IRX4, COXFA4L3, OPRM1, SIM1, ACTA2, OR2T8, CEACAM8, LSM11, NDP, ASIC3, LRRC71, PGA4, BARX1, TMEM179,
SLAMF1, SEPTIN14, GOLGA6L7, CAVIN2, COXFA4L2, IRF2-DT, LOC124906010, SPAAR, H3C3, PEAK3, STPG3, TEX13C, WDR97, MATCAP2, CCN6, SMIM38, STING1, NHLRC4, CYP3A4, GPR4, DYNAP, CFHR3, GPR75, SIX1, COX4I2,
HLF, RNF17, IL4I1, COL20A1, CHADL, FGF23, DNAJC5B, HNF4A, P2RY6, ARHGDIB, MSX1, THPO, DAO, AMBP, ZBTB16, C1orf87, PRB2, OAS2, RAB44, IL12RB1, LIPF, DNMT3L, USH1G, FAM167B, MRLN,
CTXN2, CDH10, CD248, SNX31, ENTPD2, DRD3, SERPINA9, MS4A7, CDK20, KLK3, ASTL, TBX1, CD5L, AKNAD1, SLC47A2, SUPT20HL2, LCT, UBQLNL, SYNE3, BTNL9, CYP2C18, CRYBB3, CPSF4L, DUOX1, TPSG1,
KLF2, SPINK9, PTPN20, SLCO2B1, HFE, KCNA2, RSPH9, LAMB3, PPP1R27, CLEC18B, SMPD3, SLC17A6, ZPBP, SLC36A2, CCDC177, CFI, HLA-G, LDLRAD1, LGALS14, SLC17A8, TPPP2, TPPP3, NT5DC4, SMIM17, ZNF750,
SIGLEC15, B4GALNT2, CDH17, INSM1, PLA2G2A, ADGRD2, LYG1, LDLRAD4, DBX2, NAP1L4, CALML6, TMPRSS12, FUT3, ST18, ADRA1B, OR10G3, PRR15L, DMRTC1, NPAS4, PXT1, ADGRF4, DDX4, PAGE2B, BIN2, CROCC2,
ADIRF, TEX35, PLA2G4B, KCNC2, C2CD2L, POPDC2, FOXP2, MBOAT4, MMP10, VWC2L, GLB1L, LANCL3, ANGPTL3, LRRC32, ERMN, CLIC3, CIDEA, CHD8, RDH12, DNAAF4, TMEM268, NFYA, FANCM, FGFR2, CAV1,
CUL4A, PIWIL2, PP2D1, NBPF10, TNFSF4, ADH4, P4HTM, COL11A2, ANO3, TRIM44, MB21D2, RARS2, ZNF382, TCOF1, YWHAE, CAPN3, ZNF773, GPM6B, SMIM19, TIMM23, ARFIP1, GLIS2, MBOAT2, HTR1F, CAPN1,
MRPS33, RASA3, TNK1, ARHGAP17, ZCCHC10, DIMT1, LRRN1, SGSM3, GAL, GPBP1, ABCB1, NADK2, OTUD6B, NAPB, ATP5MJ, AEBP2, PES1, ARHGAP19, DTX2, PUF60, OMA1, NCOR2, LSM14A, NASP, UBR4,
SALL2, ILF2, MT1X, SLC25A20, PROS1, CDC14B, PTCH1, GIPR, MSMO1, TAF9, DNAH14, SLC35D4, CMTM3, SNX30

Decreased expression (147):
NCAN, GC, MMP19, ADRA1A, CYP2C8, PIK3R6, ITPKB, VGLL4, PLGLB2, CHRNA10, KPNA7, PCDHGB7, EBF1, GCOM1, PF4, IMPG2, HACD4, AKAP3, KIRREL2, PARP3, AKR1E2, SERPINE1, GYPE, ALPK2, ZIC4,
CA9, SLC44A4, TP53TG5, C5, CDC50A, CNTN3, KLF5, CAMK2B, FAM151A, H4C12, KCNA7, C11orf42, VSTM1, MINAR1, GRAMD2A, PLCD4, RBM24, SDR42E1, HTR1D, ART3, GOLGA8H, TCIRG1, H2BC26, SBSPON, AOX1,
MRPL2, BUD23, DTWD2, SLCO5A1, PGP, BCAS3, SMARCD2, SMCHD1, SDHAF3, BLOC1S5, UPP1, HDAC10, ATP6V1G2, MCRS1, ADGRE5, ZNG1E, IFITM1, TNFRSF25, CLN8, C16orf95, TMEM53, PRMT1, CTU2, RALGAPA2, TONSL,
TMEM59, EWSR1, CAND2, LHX4, SLIT2, SF1, BTRC, SELENOH, CDK4, A2M, RGS19, FKBP5, EED, ARL1, MRE11, NENF, JPH1, USB1, PIGH, DAPK2, CLEC11A, ZMYND11, LRRTM1, MNAT1, CYS1,
UBXN1, PPP6C, SPINK8, ZNF17, RPL13A, CCDC172, TPRG1, GPN1, SLC25A24, GINS3, BCAT2, NUDT12, RAC1, CNN3, HSD17B10, STMP1, CHP1, PLCL2, KDSR, CHRNE, SPIN2B, NFYC, PPP1R15B, ANAPC15, SLC18B1,
POC5, DDAH2, ETFBKMT, KCTD21, LIMS2, PPP1R36, TK2, HIGD1B, CNOT6L, ASNS, ESS2, BRPF1, LRRC27, TPD52L1, SLC5A5, MARCKSL1, COX20, SLC44A1, SPOCK1, CAAP1, DNAJB4, WDR86
